Organism: Homo sapiens
Source: Enrichr library HDSigDB Human 2021
Set type: gene signatures collected for Huntington's disease research
Resource: https://www.hdinhd.org/

Genes (211):
CBLB, NHLRC3, PHF20, HOOK1, TRPM7, MMP16, ZNF267, RNF152, HMG20A, TLK1, FMNL2, ZEB2, ZBTB6, PDE4B, TTF1, FMN2, CASK, ST6GAL2, LRRN1, FBXO30, RRM2B, MYBL1, ERAP1, EDIL3, GRIK2,
CSMD3, RALGAPA2, GLCE, PLXDC2, PCDH20, CFAP97, CEP135, IWS1, DMD, TMEM196, ZNF711, MTDH, KLF8, EXOC2, LINGO2, USP22, ZNF25, SCAPER, ERLEC1, ABCA1, ZNF569, SNX7, LRIG2, PTPRR, AGPS,
SCN3A, ZNF562, NEK4, RICTOR, FBXL20, KIF16B, ZNF561, WDR19, RPS6KA5, ZMYM3, TDRD5, FEM1C, ZNF878, CD33, COL6A6, ATL3, CASP3, LYRM9, DDX3X, DGKE, CPNE8, SP4, FBXO48, ADAMTS6, EHBP1,
CDKL1, ZNF804A, TUT4, GLIS3, EID2B, OGT, NSUN3, FOXJ3, DCC, SP1, AKAP17BP, HDAC9, IKBKG, RBM26, DENND1B, SMAD9, HDX, ACP2, GRIA2, NDST3, DDX17, RIMS2, ARID4B, ZNF880, THSD7A,
VLDLR, NUCB2, ARMH3, KLF6, SMC5, TMTC2, PLEKHA5, CPNE3, ALCAM, CNTNAP3C, IDS, WASHC5, TCF12, CARF, SH3BGRL2, STIL, RAD50, ST8SIA4, REV3L, WDR35, DNAJC27, KLHL20, PRPF40A, CNTNAP3, UNC5C,
TFDP2, PTPRM, DDX3Y, PARP11, TNIK, SMARCAL1, ATM, PFKFB2, DYNC1LI2, SLC17A5, CEP295, DRC8, C1GALT1, MLH3, FAM199X, CREG2, KCNT2, ZMYM4, CNTNAP3B, GTPBP8, IFT88, WDR17, KLHL27, PHF14, GRM1,
KMT5B, SLITRK4, SIGLEC6, DIS3, CEP126, IBTK, TET1, QSER1, ZNF483, CDH10, CWF19L2, AKAP17A, ASAH2, KCNA4, ANO5, SMYD3, UBR3, BRINP3, MSI2, SESTD1, SEMA3A, JADE1, UEVLD, LRCH2, TENM3,
ZBTB34, ORC3, RELCH, SH3KBP1, HAUS6, LRP12, ZNF266, SLITRK3, NR3C2, MAN1A1, PRUNE2, ADGRB3, IFT52, PMS2, MID2, SHLD2, OTUD4, ZNF518B, RNPC3, GPR21, FANCM, ANKFN1, NPAT, PABPC5, GABPB2,
DOCK7, MDGA2, PLK4, PLCXD3, RGMB, SORCS1, LCORL, UGGT2, RAPGEF6, STXBP4, OCRL

Gene list: Cortex RNA M39 Module (Orangered4) PMID26900923
Study: PMID:26900923
